Set: MRGPRX4 knockdown 96h HA1E
Species: Homo sapiens
Database: Enrichr library L1000 Kinase and GPCR Perturbations
Set type: genes differentially expressed after knockdown, knockout, mutation or overexpression of the named gene
Resource: https://clue.io/

Up-regulated or higher (300):
ABCD4, ABO, ADAM5, ADGRE1, AGAP1, AIRE, ALDOAP2, ANKRD55, ANO2, AP1AR, AP3B2, APBB3, APLP2, APOBR, APTX, ARF3, ATXN7, BICRAL, BMPR2, BRD7, BSDC1, BTNL8, BUD31, C2orf68, CAMK1G,
CARD9, CCDC181, CCL16, CCNF, CCNJL, CCT3, CD4, CDC25A, CDC42BPB, CDH8, CDK13, CDYL, CEP152, CES1, CHRNA6, CIC, CINP, CLDN8, CLN6, CNTNAP2, COL9A1, COX10, CPSF4, CRAT, CREBBP,
CTRL, CXXC1, CYP2A7P1, CYRIA, DBH, DBP, DCLK2, DDIT4, DDO, DDX31, DEFA6, DGCR6L, DHRS2, DHX34, DLGAP2, DPF2, DRC11, DRICH1, DYRK2, EEF1A1, EIF3F, EMX1, ERAL1, ERBB3, ERCC8,
ETV3, EYA4, FAM124B, FAM50A, FBXL15, FGF22, FGFR2, FLOT1, FOXL1, FYCO1, GABRA5, GABRB1, GAD2, GBX2, GH1, GOLGA6A, GPC5, GPR45, GPR52, GRAMD1B, GRIA3, GUCA2B, H1-6, H2AC15, HCG4B,
HEXA-AS1, HIF3A, HLA-DPA1, HOXB5, HS3ST1, HSPA1A, HSPA9, HSPG2, HYDIN, IDUA, IGKV4-1, IL16, IL2RB, INSR, ISG20L2, ITGA2, ITPKA, JRK, KERA, KIAA0319L, KIF16B, KIF18B, KLHL18, KLHL20, KLHL26,
KLHL9, KNOP1, KRT3, L2HGDH, LAMA3, LLPH, LOC100508797, LPL, LRRC23, LRRC3, LRRC61, LSR, LTC4S, LUC7L3, MAK, MAP2K5, MAPK10, MAST2, MATN1, MAU2, METTL25B, MLL4, MMRN2, MOK, MORC2,
MR1, MRPS11, MRTFA, MS4A12, MST1L, MTCL2, MX1, MYO7A, NAA40, NAT9, NDUFAB1, NEO1, NFYC, NHP2, NLGN4Y, NOD2, NOL6, OAZ3, OR1F2P, OR51E2, OR7A17, OR7C1, OR7E19P, OTUD4, P4HB,
PCDHGA10, PCNP, PDK3, PDLIM7, PDX1, PHLDA2, PIK3C2B, PIK3CD, PIPOX, PKD1L1-AS1, POFUT2, PON2, POU3F1, POU3F4, PPP1R11, PRDM10, PRDM13, PRDX6, PRKAA2, PRL, PSG1, PTCD2, PTGDR2, PVT1, RAF1,
RANBP1, RASA4, RBMX, RECQL5, RHEB, RMND1, RPIA, RPL19, RPL23A, RPL34, RPL41, RPLP1, RPP40, RPRD1A, RPS13, RPS14, RPS19, RPS23, RYR2, RYR3, SAMHD1, SELL, SEPTIN8, SERPINA3, SH2B1,
SHROOM2, SIRPB1, SLC12A5, SLC14A2, SLC18A3, SLC1A4, SLC1A7, SLC24A1, SLC39A9, SLC44A1, SLC5A7, SLC68A1, SLCO1A2, SNIP1, SNW1, SPIDR, SREK1IP1, SRI, ST20, STEAP1, SYN2, SYT12, TAS2R16, TASOR, TBC1D30,
TBPL1, TCF7, TESK2, TF, TGFB3, TGIF2, THPO, TLK1, TMEM143, TMEM14B, TMEM63A, TNNI3K, TOB2, TOX4, TPT1, TRAV8-3, TRIM5, TSHR, TTLL5, TUBB7P, TULP1, UBE2B, UCP1, URI1, USB1,
USP20, USP3, USP53, UTP14C, VAMP1, VIPAS39, VPS13B, VPS50, WIF1, WNT1, WSB2, WTAP, YWHAB, ZBTB14, ZIC4, ZMYND8, ZNF16, ZNF175, ZNF280D, ZNF324B, ZNF446, ZNF500, ZNF576, ZPR1P1, ZSCAN32

Down-regulated or lower (300):
AAR2, ACADVL, ACAP2, ACRV1, ACSBG2, ACTN4, ACTR1A, ADAM20, ADCY10, ADGRE5, ADRA1A, AMHR2, ANKH, ANKRD26, ANKRD40, ANKZF1, ANO10, APBA1, APC2, ARHGEF7, ARID5A, ARL4D, ARMC8, ASAP3, ASTE1,
ATAD3A, ATG4A, ATP2A3, ATP6AP1, BCL2L1, BCL7A, BIRC5, BMAL2, BMP8B, BOK, C11orf68, C5AR2, CABP1, CAPG, CASZ1, CCDC121, CCDC82, CCZ1B, CD320, CDH19, CDK16, CDKN2D, CENPO, CERS2, CFAP410,
CFL1, CLASRP, CLDN11, CLSTN3, CMA1, CNTN6, CNTNAP3B, COA7, COG4, COMT, COPG2IT1, CRYAA, CST7, CTNS, CUL2, CXCL6, CYB561, CYP2U1, CYP4F2, CYTH3, DAP, DECR2, DENND4B, DGKQ, DHTKD1,
DKKL1, DLX6, DNAJC8, DUS4L, DYSF, EFNB1, EIF2AK3, EMCN, ERBB2, ERGIC3, EVX1, EXOSC9, EZR, FADD, FAM131B, FILIP1L, FIS1, FKBP8, FKRP, FOXO1, FURIN, FZD4, FZR1, GABRG3, GCNT2,
GEM, GFPT2, GGA3, GJA5, GLB1L, GLS2, GNAS, GNAT1, GPR132, GRIN2D, GSG1, GTPBP3, HERC3, HIVEP2, HMGA1, HMGCS1, HNRNPA3P1, HOXD9, HSPA1L, IFNA4, IL36RN, INO80B, INPP5J, JADE1, JAK3,
JPH2, KCNC2, KCNK7, KCNV1, KDM5B, KIAA0040, KIAA0408, KIF18A, KIN, KIRREL1, KRT37, KSR1, LAMC2, LAP3, LBR, LIMD2, LOC100507009, LOC730227, LRCH3, LRRC32, LY6G6D, MAGOH2P, MAK16, MAPK9, MBNL2,
MDFI, MED25, MED31, MED4, MGAT5, MIA2, MMP17, MMP19, MMP26, MNAT1, MOGAT2, MORC1, MOS, MRM2, MRPL20, MS4A5, MTMR1, MTMR12, MYH11, N4BP3, NACA2, NCDN, NELFA, NENF, NME1,
NUDC, NXN, OCM2, ODF1, OGDH, OR7A10, OTUB1, PBX2, PC, PCDHB11, PDCD1, PDGFRB, PGK2, PHLDB1, PIK3R4, PIP5K1C, PLAAT1, PLD2, PLEKHJ1, POU5F1P4, PPA2, PPAN, PPM1F, PPP2R1A, PPP5C,
PRDM8, PRKAB1, PROCR, PRODH2, PSME4, PTBP2, PTH1R, QPCTL, RAC2, RASSF9, RCC1L, RECQL4, RFC2, RFXAP, RHOT2, RINT1, RPL13P5, RPL7, RRP15, RXYLT1, S1PR4, SACK1E, SBF1, SCAND2P, SCGB1D2,
SCGB2A1, SCLY, SCN1B, SDHAP1, SEC22A, SEPHS1, SEPTIN9, SFRP1, SGCB, SGCG, SHARPIN, SIGIRR, SLC19A3, SLC33A1, SLC5A4, SLC6A2, SLC8B1, SLIT3, SLITRK5, SLTM, SMURF1, SNRNP70, SNTB2, SOX15, SPINT3,
SPRR2C, SRC, SRF, ST8SIA5, SUCLG1, SUMO1, TACR2, TAFAZZIN, TAGLN, TAGLN2, TBKBP1, TBR1, TCERG1, TCF12, TCF3, TES, TFDP2, THAP11, TNFRSF4, TNPO2, TRAPPC3, TRIAP1, TRPV2, TSPAN5, TUBB3,
TUBB6, TUBD1, TULP2, UBIAD1, UBQLN3, ULBP2, USP19, USP25, USP32, USPL1, VIPR2, WDHD1, WDR12, WWTR1, YTHDC2, ZBTB7B, ZDHHC24, ZNF197, ZNF205, ZNF205-AS1, ZNF428, ZNF480, ZNF528, ZSCAN12, ZSCAN9
